Set: BRD-K41289356
Species: Homo sapiens
Database: Harmonizome dataset LINCS L1000 CMAP Chemical Perturbation Consensus Signatures
Set type: small molecule perturbation
Association: gene-small molecule associations by differential expression of gene following small molecule perturbation
Measurement: gene expression by L1000 assay

Increased expression (282):
ARAP2, TSPAN6, GREB1L, GNA14, ZSWIM1, NDUFB4, CEBPB, FA2H, RPLP2, RPL24, HAND2-AS1, RPL13, SCN3B, GRM3, ADM, CAPN6, SIRPA, CSF1R, TM4SF4, KYNU, GSTA3, ANKRD28, LINC01260, TTC22, LAD1,
ZKSCAN7, DAPK1, NOP53, TGFBI, ZNF189, PTPRO, MYRF, IVL, FIS1, TAF4, USP25, PLCL1, CALML4, N4BP2L1, GLRX, ARSF, UBA52, LST1, KRT2, CCL11, EIF3F, PARP11, PDLIM5, OGG1, DDT,
PTPN22, RASGRP2, AGPAT4, KCNJ8, BACH1, MYT1L, MAGI1, RPS16, DCK, PALLD, RACK1, ANXA5, CA6, FN1, GREM1, ARHGEF9, PYGM, CD180, ACVR2B-AS1, FAU, DNAH17, ZNF652, EOLA2-DT, SPOCK1, CHRNA3,
GNAO1, CD37, SLC7A7, FHL1, EEF1B2, UQCRH, GRM2, MFF, CD55, ASPN, AKT3, COMMD9, NEFM, CCDC30, RPL19, FGA, ADAM8, ZNF506, PPP1R12B, MFAP5, ZFR, NCF2, SH2D1A, SCG5, ANK2,
CD86, REL, SLC25A6, FCER1G, CD1A, MS4A6A, CD3G, FUT7, CD84, PXMP2, PILRA, POPDC3, CYP2C18, CBLB, SH3GL3, PDIA2, SNHG32, FEV, FGB, ANXA10, HSD3B2, ATM, HIF1A, HIPK3, ATP5PF,
STMN2, ITGAM, AIF1, EPS8L3, PDE4DIP, AKR1B10, SPINT3, SERPINI2, CHST4, CCR7, ABHD17B, PLN, DNAJC22, NKAPD1, GPR37, SEMA4G, RMI1, APOC2, PGAP4, SERPINF1, RPS8, TYROBP, MYO1E, ADPRM, MPC2,
ZNF154, CD1E, CBL, GPR19, KBTBD11, SCAND2P, TACR2, MYO16, NUTF2, DSG1, ARHGAP26, CD1B, SYN1, NEIL3, ODAM, CD200, KPLCE, NECTIN3, CD80, SEC61G, SMIM14, SATB1, APOC1, KCNN2, CA5B,
CRADD, RPL36, ATP5MC2, FMOD, CYBA, POPDC2, XYLB, RPL29, NRL, RPL10A, AIMP2, HESX1, EPM2A, AFP, YBX3, MAFB, UCN, LY6D, HSPB7, VIP, PMFBP1, TSPAN8, PLXNC1, ETNPPL, CYP19A1,
THBS2, IKZF3, PLEKHO1, MC4R, ZBTB25, TRMT2B, GAS1, CD99, CACNA1H, ACSBG1, GNG3, ARHGEF38, LDB3, RALGPS2, PRELP, STX2, BNC2, NPY, PCNP, TRIM66, C2orf72, C11orf71, GVINP1, FRS3, ELAVL4,
TAPT1, LMCD1, EPHB6, MXI1, KHDRBS2, CALU, CTLA4, CD2, LCE2B, ING4, PIGP, SLCO4A1, MAPK10, IRF8, ATP5PD, GSTCD, HERC3, AKR1C1, EEF1D, RGS10, ITPRID2, AZI2, CLEC2D, MX2, RPL12,
DYM, CLIC4, TRIM48, SMPX, OR7C2, HSD17B2, HTR2B, CAMK2N1, MAB21L2, ZNF277, FCER1A, RPL28, SLC19A4P, CAMK2A, APOB, FRMD4B, MAB21L4, C1orf105, HLA-DRB1, C3orf52, FKBP5, MYOZ2, EMC8, SIGLEC7, MARCHF1,
FPR3, FCGR2A, FMO5, IL18, NIT1, BMAL1, SLC1A3

Decreased expression (275):
JAG2 MMP16 PCYOX1 FBRS MYO6 GYPE MSRA ECH1 UNC13B TOP2A TMCO1 ABCA3 KCNG2 ICAM4 SAE1 KRT15 RHD RABGGTA PYCR1 ESM1 PELP1 RBM17 GYPB MMRN2 GTF2E2
TIMELESS GNL1 DDX1 PARP1 UXS1 SUOX HMGCL FOSB PSME2 TYMS POU3F4 BMS1 SEMA4F THOC1 MCCC1 KDM1A TNFSF18 SLC18A3 PGLYRP1 SUPT16H ADGRA3 TP53BP1 USP11 S1PR2 YBX2
SLC35F5 MECR TCEAL4 LAPTM4B CPSF4 NENF APMAP MUC1 NIPAL3 TRMT9B PA2G4 ARAF RBM42 POLR2A PTPN1 APPBP2 SEMA6B BMX BMP6 TOP3B EMC1 NARF DNAJC8 WSCD1 IQCC
LASP1 CDS2 KLHL36 SEMA3D PHACTR4 SSTR5 MAGED2 KSR1 BCL7B DDB2 TACC1 DHX16 ABCF1 CCDC106 CDC25B TRAM2 SLC22A17 RGS3 IRGQ MBIP SLC7A2 GYPA EIF2B5 DIRAS3 MRPL4
CLPB PEF1 TRO ILF3 YES1 GDF11 S100A5 SPINT2 MRM1 UBA7 VCX2 TONSL ADCY3 ZSCAN9 CLCC1 PVR CAVIN2 VPS33A BTN2A2 HBQ1 ABCF3 SAA3P WWP2 SRPRB VPS16
CHERP FAM50A PCGF2 ENO1 MAP7D3 BTN3A3 TYK2 ACSF2 CUL7 IRX5 FAT2 SEC24C CTAG2 TRA2B SF3B2 NASP EI24 DNMT1 ASCC2 SDHAP1 FEZ1 MYH4 CX3CL1 SCAMP3 LSAMP
ACHE MAGEB1 EXT2 CISD1 GPR45 TSPAN12 PLOD3 B3GALNT1 EIF4G1 ZNF460 EPHA5 UNC119 PHTF1 GCN1 ZNF155 SRSF6 NKX2-1 POGLUT1 ADGRL1 MAP3K6 ACOXL CDK16 NFIX HARS2 NDNF
TECTA DSPP TRIM28 ACADVL ALDH9A1 RPS6KA2 APEX2 MLEC SRSF11 MFN2 ABHD14A CD83 ST3GAL1 NTN3 SSB TFRC PSEN2 TMEM214 AHSP CTSZ ARG2 MTNAP1 CHEK2 CEP131 POLR2H
PSMB1 PRSS21 RPL37A MUL1 NARS1 CC2D1A GALNT11 SHCBP1 HDAC1 GABRA3 XRCC1 EIF2B3 PCDH1 ELOVL5 HPS6 ETV1 B3GAT3 ELOA DNTTIP2 ZPR1 USP14 FGF23 ARHGAP35 GRIA4 TAPBP
SELENBP1 DCPH1 IRF1 KCNH1 HECTD3 ZDHHC18 DKC1 SLC16A8 WDR37 HSD17B10 RHAG ERCC5 PLA2R1 GABRA6 THNSL2 ZBED5 AP1G2 CCNJ SORL1 BPNT1 ABCB11 HARS1 PHLDB1 ESYT1 TBK1
ASPSCR1 HLA-C DVL3 NBAS TSPO2 LDHA ZSCAN2 NAE1 EGLN2 CACNA2D2 ECHDC3 H2BC11 MTHFD2 BLVRB FLOT2 TRAFD1 ARHGAP21 INSRR DRAP1 MICA TTC39A ACTN4 HMGN3 PSMD3 MBNL1
